Organism: Homo sapiens
Source: Enrichr library LINCS L1000 Chem Pert
Set type: genes differentially expressed after treatment with a drug or compound
Resource: https://clue.io/

Up-regulated or higher (19):
- ADH5 (alcohol dehydrogenase 5 (class III), chi polypeptide)
- ASRGL1 (asparaginase and isoaspartyl peptidase 1)
- BMP3 (bone morphogenetic protein 3)
- C2CD5 (C2 calcium dependent domain containing 5)
- CAPN9 (calpain 9)
- CDH3 (cadherin 3)
- DNAH9 (dynein axonemal heavy chain 9)
- DYNC2LI1 (dynein cytoplasmic 2 light intermediate chain 1)
- KIF17 (kinesin family member 17)
- NRF1 (nuclear respiratory factor 1)
- NRIP3 (nuclear receptor interacting protein 3)
- PPP2R5B (protein phosphatase 2 regulatory subunit B'beta)
- SNCA (synuclein alpha)
- ZNF783 (zinc finger protein 783)
- ZNHIT2 (zinc finger HIT-type containing 2)
- ZSCAN12 (zinc finger and SCAN domain containing 12)
- ZSCAN16 (zinc finger and SCAN domain containing 16)
- ZYX (zyxin)
- ZZEF1 (zinc finger ZZ-type and EF-hand domain containing 1)

Down-regulated or lower (4):
CASP1 CGGBP1 CIB2 HUS1

Gene list: CPC013 PC3 6H-BRD-K97764662-10.0
